Regulators of autophagy in H4
Homo sapiens, BioGRID ORCS

The authors used a reporter in which GFP accumulated when autophagy flux was disrupted and selected for cells with high GFP. These cells were examined for enriched sgRNAs indicating that KO of the hit gene resulted in decreased autophagy flux and that the gene normally participated in autophagy flux.

Cells: H4 (Glioma Cell Line)
Setup: Timecourse, 7 Days
Phenotype: protein/peptide accumulation
Library: GECKO v2 (CRISPRn, knockout, Cas9)
Format: Pool, phenotype screen
Genes scored: 20664
Analysis: MaGeCK
Hit criterion: Score.2 (p-Value) < 0.05
Study: Jia R (2019), PMID 31692446

Hits (917):
ATG7, ATG12, ATG13, MAP1LC3B, ATG16L1, ATG3, RB1CC1, ATG4B, VPS16, ATG101, ATG10, ULK1, ATG14, WIPI2, ATG5, BIRC6, VPS33A, ATG9A, MAP1LC3B2, CGB7, MIR4516, ASB12, AK2, ZNF93, B4GALT3,
ACOT13, SPATA2L, UBA6, MIF, IGFALS, TTYH3, MIR197, ATF7IP, CCK, F2RL1, RSBN1, ZNF860, MIR1304, CRTC1, EXO5, SEZ6L2, PNLIPRP2, MPL, GFY, LIPJ, TRIM71, MIR1268B, PDS5B, LINC01565, MIR8052,
CDK5, MIR8078, BORCS8, ATP5PF, STAU1, EIF2D, LYPLA2, MIR7159, BABAM2, ENTPD2, GLYAT, EFCAB6, KRT72, RBM34, QRICH2, SYPL2, OVOL3, RPS6, TSPAN31, PIGC, RPL26L1, SEPTIN10, PGAM2, OR3A3, C7orf25,
ERCC6L, CLBA1, TRIM42, CNOT6L, IGDCC3, NR1I3, LIPE, GOLM2, ZNF710, MIR660, HBB, HMGXB3, SNCG, TMEM225, OR1E2, SWAP70, PTPDC1, KCTD12, PEF1, STRA8, RCBTB2, SOCS5, SCCPDH, MIR1293, CCZ1B,
SLCO2B1, HNRNPM, MIR6131, KRT16, MIR331, CHST8, PITPNM1, PSMB11, EFHB, SLMAP, GLB1L, GPR156, RPP38-DT, SSX2, MIR187, MVK, NTN4, GCGR, PTRH1, NSMCE1, MIR941-2, LRRC3B, VASH2, POGLUT2, TLN1,
NKX3-1, EMX1, TNFRSF10A, PTCD1, SNAPIN, ASB7, OR51I1, APLF, EFNA3, COX14, MIR329-1, RABGGTA, XCL2, DNAJB8, GJA1, SRPK1, LINC02910, CRIP3, CNTNAP5, STEAP1, SLC37A3, DMAC2L, FAM217A, TRPM2, EXOC1,
DUSP29, IGFBP5, PRSS3, PYDC1, CXXC1, MIR6824, AMZ1, LINGO2, MICU3, MAGOH, RANBP6, BCL11A, CIB1, SEMA6B, GREM1, GABBR2, SLC35A3, RIBC1, VPS18, DPRX, PROSER2, RXRB, RCOR3, H2AC13, LGALS8,
LARGE1, C1GALT1C1, NYAP2, SPDYE6, WTIP, SORCS3, KLK15, PNRC1, SS18, PARD6A, CXCL14, AP3M2, CAMK2N2, PIK3R4, GLIPR1L1, PTCHD3, TCEAL2, AKR1B1, ERVMER34-1, LRRC7, RAP1A, MAFB, ZZEF1, ATP8A2, MIR548AL,
SERPINA5, SLC4A4, BDP1, CACNG3, RBAK-RBAKDN, FAAP20, MAB21L1, TMEM131, RANBP9, SMPD4, STAT6, FAM153A, FAM162B, VAV2, GTPBP10, DIAPH3, ZNF282, OR52N4, FAM13A, MIR184, CS, MLH3, MSH4, SCFD1, PUM2,
ZDHHC2, PTGES2, TBL1X, CDK9, SLCO2A1, ACAN, TNKS, RBBP6, ITIH4, AK9, KLRC4, PPP1R42, KCNK4, TMEM87A, MIR431, MIR4779, DCN, CA5B, FAM174B, NRG2, AUNIP, GP1BB, EEF1AKMT1, FGFBP2, RRP15,
KCTD2, TMEM18, USP24, TSPAN6, SOX30, ACADM, KDSR, SNUPN, MIR30C2, RBMY1B, SLC26A3, TNS4, CD164, OR7C1, FAM241A, OLFM3, TSTD3P, PLEKHA5, SPINDOC, NPSR1, LACC1, DDX28, MIR600, MIR4722, MIR615,
TMEM82, ATIC, MIR2054, OR52M1, AANAT, MBOAT2, RFPL4A, DEFB135, FHIP1A, BHLHE22, ATXN3, MIR580, BCKDHA, MTA2, CLLU1-AS1, CDC42, TBC1D10B, PDIA4, GAGE12J, TTC39C, LRRC43, TBC1D8B, GOLGA2, MIR6754, SLC47A2,
RGS1, CDH23, P2RX2, CYP21A2, FMO1, L2HGDH, MIR6769B, JPT2, LMX1B, RFPL2, TRIM8, MIR4730, AMY1A, TPTE2, CDC40, MIR583, LHFPL7, COPG2, RPP40, NEGR1, NOD1, ZNF202, KNCN, RAB1A, SAMSN1,
ACKR5, CAAP1, ACOT1, ACTL6B, PTGES, KCMF1, ARRB2, MOB1A, MIR33B, AKAP11, hsa-mir-3673, RMC1, CENPI, AKR1C4, ZSWIM2, ACER3, SNX7, ATG4C, GCNT2, SPATA25, C22orf31, RAB43, SCGN, AKAP6, GNAT1,
KIF2B, SERPINB12, CLDND1, MRFAP1, FCRL2, PECAM1, UBR4, SSNA1, GOLGA6L22, IBSP, EFCAB7, ALDH3A1, KLF3, MTMR9, COX7A1, CIAO2B, ANKRD34B, FOCAD, OPRM1, FGFBP3, MAPKBP1, BECN1, BRME1, FAM216A, TXLNB,
SYT6, ASB9, TBC1D4, SLC46A1, TRIM64, CC2D2B, MIR6811, 100500840, MIR1910, MIR1299, MIR193A, MIR6851, MIR4750, MIR4763, MIR223, MIR4712, MIR548S, H2AC15, RPL39, TRIAP1, MIDEAS, ZNF558, HPCAL1, CC2D1A, TENT5D,
GPRC5D, HLA-DMA, RAVER1, ZBTB45, SNAI2, OXSR1, C7, TBX2, MYOZ3, SNX10, IFITM3, GNB1, ZNF213, SLC25A20, EPG5, GSTZ1, KIF26B, AKAP3, PITX1, NACA, LSM1, KLHL2, MIR548L, MIR4508, USP6NL,
CDHR1, REPS1, CASP12, UTP4, PSORS1C1, KLHL31, NDUFB4, ACTL8, UQCRB, BRF2, PPY, NR1D1, NBPF11, FZR1, SLC24A4, ZNF594, MINDY3, OR5J2, MYH2, TRAPPC3L, NPR3, NBPF1, DCT, OXSM, HLA-DOA,
NHP2, CYSTM1, ZDHHC13, ZFP92, MGAT5B, UGT1A10, CATSPER3, PROK2, PLSCR3, FCN3, TEX13A, CAMTA1, TSBP1, NDST3, MIR4791, MIR6841, ACY3, TMCO2, MIR3129, ARHGAP36, TBC1D13, MIR6886, YIF1A, TSPY1, FAM162A,
SCARB2, LYLDT1, TGOLN2, OR51B5, GANAB, DMRTA2, GTPBP1, NOSTRIN, SAFB2, PKIA, ACSL5, OVOL1, BSX, MIR3120, PCDHGC5, KYNU, STOM, LTBP2, FOXH1, CYB5R5, SIX5, RIMS4, NDUFS6, DEXI, TMEM132E-DT,
DCAF7, FKBP14, FASLG, COX5B, AAGAB, ELOA3P, NPC1L1, CDYL2, MIR4436A, USP50, AMFR, AZU1, PALS1, GRIN3A, PPP2R5B, CAPSL, MISO1, HOXB6, ZNF32, ZDHHC7, CRYL1, ENDOU, USP19, DDI2, CMTR2,
OTOP2, MEDAG, HOXC5, CCDC81, ZNF706, TOX4, ARNT, CLEC1B, USP17L24, CCL4L1, MIR4758, ZNF765, MIR1288, MIR5705, MIR3622A, FFAR3, SHISA6, STEAP3, RP2, PPFIBP1, DDHD1, SPOCK3, GLTP, NMS, OR11G2,
MIIP, SPHK1, SLCO1B1, PBXIP1, SETDB2, USP31, CRHR2, SRSF2, ABCG2, SERINC2, OR52K2, RBM8A, MT1A, P2RY11, TARS1, FSBP, RPS25, TLL2, VAV1, OR5A2, ZNF35, TAX1BP1, POLI, TMEM135, PDP2,
ARHGEF6, TNFSF10, MARCKSL1, RPS17, KATNAL2, TSLIG3A, RRP1, BIN2, SMOC1, C8orf34, CPNE4, RAP1GAP, FANCA, MINK1, CALHM2, OR2L2, CENPQ, AGFG1, PYROXD1, ZNF592, MTHFSD, MSN, RAD51AP1, ATP6AP1L, CORO7-PAM16,
TMEM223, MED24, EIF4A3, ETNK2, BIK, RNF5, HSD17B1, SLC9A8, PIP5K1B, AMDHD2, FOXB2, LRRC37A3, TAS2R46, IDH3B, GRIK1, COL8A1, VILL, TIMM8B, FOXA2, KCNAB2, MTMR2, SEC16B, C9orf57, FKTN, ANKRD13D,
HOXD8, ARSD, CGGBP1, CACNG8, TMEM88, ZFHX3, NHLRC4, GPR75-ASB3, GAGE12B, MIR519B, MIRLET7A2, MIR765, MIR3135B, MIR3689D1, MIR3960, PRAMEF8, MIR378D2, MIR6500, MIR378F, MIR200B, SLC30A1, VPS36, ADGRF1, MIR761, SLC71A1,
PROKR1, MT1E, PUS10, RSAD1, IL21R, ZAR1, GPR25, CASP8AP2, YME1L1, TLX1NB, CHST1, ACAD11, RET, AURKAIP1, CROT, USP26, FLVCR1, ACKR4, PRAMEF18, LHX5, COX7C, PEBP1, DDX60L, STXBP2, TMEM120B,
CREB1, SLC35E1, A2ML1, KLRC1, ABLIM1, LRCH2, SDS, ACVR1B, MLANA, TXNIP, ANKRD37, SP2, NRTN, MCCC2, BMP2, GOLGA3, MTRNR2L5, EEIG1, MUC2, UTP3, APBA1, PDF, DAOA, MIR548AG1, TTPA,
POLQ, WRAP53, UPP1, SPRED1, CLCNKA, OTOF, CNGA2, FBXW10, PCDHGA11, BPIFB4, CPA2, CYYR1, IL17A, UPK3B, INTS9, KRT27, COL5A3, ADM2, GJB1, SDC4, TOP6BL, SAMM50, MGA, TLE1, MIR647,
SEL1L3, CCZ1, ABCB10, WFDC1, MIR4688, PGAP2, CR2, PAEP, RFLNB, CFC1, BPIFA1, POM121C, DOCK4, MIR3646, MIR379, USP17L12, PAGE2, CPSF4L, RING1, LRCH4, SLK, ZNF526, JAM3, ZNF658, HEXD,
APOH, FBXL18, ANKRD33, THOC7, PWWP2B, GMPPB, TIAM2, FAM227A, RABEP1, SMIM20, ZNF682, MIR4775, MIR522, VEGFC, SUPV3L1, ESF1, HNF4A, PCDHA8, LCAT, KRTAP5-1, KRT9, TAS2R43, WDR43, TNFAIP6, OR1J2,
ROCK1, PRDM2, CNPY1, TAC1, OR10H1, DERA, ACAD8, GAPDHS, BTN3A2, EML3, PDIA2, MIR3657, GML, ZSCAN16, HSP90B1, MIR132, FAR2, OR10AD1, OR1E1, POC1B, AHCYL1, SYT1, RGSL1, TOMM70, RHOBTB1,
FRRS1, IQGAP2, CD177, SSBP3, AP2A1, GPRIN2, MAPK13, ZBTB6, LRRCC1, TIMP2, CEP20, MIR4251, SPPL3, CASC3, DNAAF8, MIR1294, OR5F1, GAB3, YKT6, CTRC, PPP1R3G, DGUOK, FBXW8, EXOC3L1, EEF2,
MICU2, ABCC10, LHX3, BUB1B, MIR8055, MLC1, LILRA5, OPN3, SLC22A11, PPP4R2, ARHGAP32, CFAP418, POTEE, SHCBP1L, LEFTY1, OR56A4, PMEL, SPRR2E, CEACAM6, FN1, MICAL1, CHIT1, TEX35, FKBP11, HSPA2,
MIR3139, MIR199B, MRPS30, SERBP1, APCDD1, OR8H1, ZCCHC7, SLC68A1, HM13, ATP2C2, MTUS2, F11R, DEPDC7, WNK4, CAMK2N1, POLR3G, SETMAR, EIF4EBP2, ZNF429, EI24, IL11, TSPYL5, CCL8, GPR37, DCBLD2,
SEMA3D, MYL6, MIR6790, NR5A1, CCNDBP1, TTC17, ZNF165, TOR2A, AFM, LLPH, GLYCTK, CDC14B, FAM170B, CHMP2B, TRIM27, LAMB3, SLC35G3, EIF4G1, DCLRE1A, SPRYD3, DUXA, VSX2, AKR7A2, TET1, FIG4,
MOCS2, SCO1, ATXN1L, MYL1, BORCS7, ANO3, KISS1, WNT8A, WDTC1, OLFML2A, LATS2, MIR195, MVB12B, WWC2, MIR548I2, RUMY2, POMGNT2
